Gene set: AF-41-QY60_10uM
Species: Homo sapiens
Database: Harmonizome dataset NIBR DRUG-seq U2OS MoA Box Gene Expression Profiles
Description: Dose=10uM, Lomitapide, Microsomal Triglyceride Transfer Protein (MTTP) Inhibitors targeting MTTP (Novartis, 9853053)
Link: https://pubchem.ncbi.nlm.nih.gov/compound/9853053
Set type: drug perturbation
Association: gene-drug perturbation associations by differential expression of gene following drug perturbation
Measurement: gene expression by RNA-seq

Increased expression (1016):
UPP1, UBC, SPRR2B, SPRR2A, FTH1, SQSTM1, SLC3A2, MMP1, CD63, RACK1, RPS2, ATP6V0D2, RPL19, SPRR2D, TRIB3, RPL37, SFTPA2, ATF4, CXCL8, EIF1, FTL, BEST1, MMP10, NFKBIA, MT2A,
PPIB, OCIAD2, SPINK1, TMBIM6, ATP6V0B, PFDN2, CEBPB, DDIT3, SOD2, SSR4, RPL4, GDF15, RNF181, IL1A, KLHDC7B, ITM2C, MMP3, DCDC2C, GSTO1, EEF1D, HMGA1, CTSB, SDF2L1, SERF2, RPL26,
RPL29, LARP6, SSR2, RPL38, NOP53, TMEM258, RPL31, RPL13A, EIF4EBP1, HMOX1, MRPL13, RPL15, SHMT2, TOM1, RPL3, RPS13, CXCL3, CDK2AP2, NUPR1, RBCK1, OSCAR, PPP1R15A, SERP1, VIM, RPS24,
DDOST, UBALD2, TIMP1, TPT1, SESN2, RPL12, AUP1, VGF, PTX3, RPL36AL, PDLIM4, MAP1LC3B, CCL20, HLA-B, MFSD2B, FAU, VAT1, CYSTM1, MAFG, EIF3L, RPS8, P4HB, GRN, RNF145, MANF,
GLRX, EIF3K, SEC61G, BLVRB, SSR3, SELENOM, HSPA5, RPLP2, FKBP2, HERPUD1, OLAH, SEC61B, UBXN1, LCN2, RPL22, CDPF1, RPL28, AKR1A1, RPS25, NEURL3, GRINA, MAP1LC3B2, SLC25A6, RPL23, TMEM147,
SRP72, TRMT112, MAF1, KIFC3, RPS18, SEC61A1, NANS, RPS21, CSNK2B, RPL7A, DERL1, EEF1A1, IER3, WBP2, LRRC75A, OPTN, DDIT4, RPS4X, MRNIP, TRIML2, RPS6, WDR45, TMED10, MYCT1, RPL9,
TNIP1, SAT2, DGUOK, GORASP2, CSF2, VAC14, TNFRSF10B, NDUFA6, SPNS1, EEF1B2, RNASEK, LURAP1L, RPL10A, PSMB3, ARFGAP1, ZNF554, RPS19, NFE2L1, NOP10, SELENOS, TGIF1, EGFL7, RELB, HSPA6, GABARAP,
VEGFB, HM13, RPL32, ISG20, NDRG1, COX6A1, RNASE1, IRAK2, RPL7, RPL14, NACA, LTAP1, EIF3D, HYOU1, XAGE1A, NRBP1, EIF3F, RPS27, ETV5, GPX4, PSMB4, LAMA1, RPL35A, LRRC59, XBP1,
AIMP2, CXXC1, RSL24D1, ARF4, PIM3, PREB, RPL35, NIPAL4, CTSD, PFDN5, GTPBP2, MYDGF, CANX, GADD45A, CREB3L4, AAK1, SLC52A2, PSMB7, BTG1, ZFAND2A, ZFAND3, MTMR14, CCL3, TULP3, AEN,
GMPPA, DNAJB9, KDELR1, KLHL21, UBE2D3, RPN2, TNFAIP3, KCNH8, MOGAT1, PHC2, HLA-A, PAEP, SDC4, TMEM71, YIF1A, RPL36, NBEAL1, CHPF, TMEM208, SEC11C, SLC43A3, YWHAB, ATG101, TRAF1, SURF4,
HSPA9, PLIN2, CEBPG, HSPA1A, SLC1A5, HLA-E, COPA, ALG3, SRPRB, LGALS3, HEXA, GHITM, KDM7A, ATP5MC2, ATG13, RPL27A, GMNN, MYC, PRR9, PSMB2, N4BP3, SLC35F6, HEBP2, NNMT, SND1,
ARC, FAM177B, CLIC1, LONP1, ETV4, PSMA5, SUN3, WASF2, COPE, YBX3, CIAO2B, STX5, CD44, UROD, SCG5, KDELR2, PYCR1, BEX2, WIPI1, ITGA2, YKT6, DEFB103B, NFKBIB, BBC3, RAB32,
AHCY, RPL11, RPSA, RPS3A, SMAGP, PPIF, ZNF425, SEC13, JOSD1, IL24, EMC3, SYVN1, TRIM25, SLC6A8, ISCU, COPRS, CCNB1IP1, YIPF3, RPL5, PRDX5, B3GNT5, PLEKHO1, S100A11, OSER1, PABPC1,
STX3, TM4SF19, IGF2R, GMPPB, RPL36A-HNRNPH2, NFKB2, PPP1R18, TNF, RPN1, UBXN6, AHCYL1, TMED2, SELENOK, ATP6V0E1, SLC7A11, SP140, KRTAP21-2, UBA52, SNRPD2, S100A6, HRK, RPS9, SNX22, CNIH4, ERCC1,
MCTP1, BAG6, FOSL1, B4GALT5, IL4I1, GCNA, SPCS3, BTN3A3, WIPI2, GPRC5C, ZC3H12A, SLFN5, MAFF, COX7A2L, CLDN1, NGF, NME2, ACD, RAD23A, TXNL4B, RFNG, HPCAL1, ASB1, CST7, DRAM1,
RAB39B, IL6, NFKBIL1, COX4I1, TMEM214, SCYL1, AP3D1, ALPK1, HLA-C, OSTC, PLEKHF1, LRRC37B, RNF114, COPZ1, SLC2A3, CACNA2D4, NT5DC4, SLC38A1, DYRK4, NFIL3, FLCN, SPX, DEPP1, RND3, CIB1,
ITGB5, TMPRSS9, ERP29, UFM1, PELO, EXOSC1, CEBPD, MAD2L1BP, BIRC3, ARF1, ZNF622, SMIM26, CD164, ATF3, BCAP31, EMP3, RTRAF, TAX1BP1, MRPL21, ALKBH7, DNAL4, PIP4P1, NFKBIE, GABARAPL1, TMEM39A,
SLAMF7, RHOC, SNU13, UST, SPHK1, MCFD2, FBXO32, SMDT1, CDC42EP1, GOLGA2, NDUFB4, PRDX4, NFKBIZ, HS1BP3, CASP4, HPS1, ZCRB1, AP5Z1, FLII, ABL2, FAM151B, DESI2, OSGIN1, PTRH2, GALE,
FOXJ2, STK40, GALNT12, MIMS1, CCNI, RNF10, ST6GALNAC4, CREBRF, RALA, GOLGB1, SSR1, NAMPT, GET3, TPD52L2, SF1, NOL7, ARID5A, SPCS1, CSAG3, TIMM9, VSIG2, USP36, AURKAIP1, AIFM2, YIPF5,
ZNF697, EMD, ATP1A4, SLC35D2, LRP10, PABPC4, SPG21, MTDH, NFKB1, PNRC1, ANG, SPSB3, SRP68, EEF1G, CD22, YIPF6, HSD17B14, SCAMP2, SAMD4B, PSMB1, HAX1, LRRFIP1, CNPY2, PRDM16, EPAS1,
TSPYL2, NUDT21, EEF1AKMT4, PSMD4, MRPL51, TRAPPC6A, IL23A, EIF3M, HMGXB3, CAMTA1, PLK3, TRIM27, TMED3, CYTH2, G0S2, NMRK1, NQO1, RPL8, BET1, SERPINB8, GFPT2, VEGFA, GNS, NKIRAS2, HDDC3,
POLR3D, ARHGAP27, DPP7, PDIA6, RPL41, FLYWCH1, BCL2A1, RPLP0, ATRAID, CLCN7, SRXN1, PLPP5, ARHGEF2, FOSB, UXT, EIF3G, LIN37, COL6A2, GOLPH3L, CMTR2, TOLLIP, PIGBOS1, NR1D1, CCNO, RGL2,
PSMD7, LZTFL1, CALU, UNC5B, ITPR2, SLC67A1, ITGA3, PLEKHB2, REEP5, SYPL1, NDUFB9, TP53RK, SYP, ALG5, CTDNEP1, COX5A, DGKI, SEC14L2, FAM3A, TRAM1, CLEC1B, SLC35C1, ADM2, MTCH2, RPL6,
BFAR, SIPA1L1, SREBF2, MRPS15, ADAM17, TSC22D4, C8orf82, SLC39A7, SLC25A5, CAMTA2, CFAP73, EMILIN2, GOLT1A, ARMCX1, FAM241A, SMOX, EIF4B, CFAP69, ZSWIM8, PI4K2A, DYM, CYB561, EIF5, PDIA3, NRP1,
DRC4, DXO, ZFP36L1, APH1A, CHMP1B, MT1H, SMAP1, GPR108, STRN4, SERINC3, RNMT, CD276, YIPF2, FICD, TXNDC5, DEDD2, LPCAT1, SLC25A39, RPS20, NPDC1, PCK2, OAF, IL6R, CRK, PIGT,
ESRRA, TM4SF1, TMED9, JMY, ANKRD11, MAD1L1, SEPHS2, NDUFAF2, CAMLG, ZNF593, CCND2, C11orf96, FKBP10, DNPEP, SETD5, DSEL, SDCBP, C12orf57, FNDC3A, MIS18A, TNFRSF12A, IRF1, ATP6V1F, STX1A, SERINC2,
SHBG, ATP2B1, CLCN3, PLOD3, PLAU, DOK5, MRPL37, MSTO1, CYP1A1, RRAGA, CDK16, KLF15, TXNL1, RPL39L, CCDC174, BEX4, TFE3, FAM167A, TBC1D7, NKAPD1, NUCB2, MAX, UFD1, NAPSA, MIF4GD,
DPAGT1, GFPT1, ETF1, NHSL2, TNFAIP8L2-SCNM1, SLC35B1, PHLDA3, HRNR, HDAC9, MGLL, RPL18A, FOXRED1, EIF2AK3, MAFK, ARIH2, MDH2, IL32, RCAN1, JUND, NME1-NME2, GTF2F1, PEA15, RXRB, EDEM2, TNNC1,
TMEM158, OSBP2, UBE2M, PLEKHM1, SYF2, DCTN5, AKNA, MMADHC, LPXN, SYNE1, RAB7A, ATP5PD, ELOC, POMT2, DNAJC3, RPS23, HBP1, PTPRN, PSMC4, ZBTB43, TMUB1, ZNF547, GRB10, EMC8, ZFAND5,
GAL3ST1, DERL2, ELP2, RNFT2, GANAB, GPANK1, PDIA5, WDR6, TBC1D15, BAX, UBE2D2, SPOP, CLINT1, CDH4, POU2F2, C15orf61, PSMB8, CORO2B, CDH15, SIRT2, TRADD, YME1L1, HKDC1, EIF3H, GNL3,
NBDY, DPM1, RPL30, PDIA4, ZNF555, PTPN1, MXD1, GAB2, RRAGC, C8orf33, BHLHE40, M6PR, STT3A, FXR2, HSF1, IKBKG, ZNF496, ZFYVE1, HSPBAP1, MGST1, ARMCX3, SYNJ2, OSBP, MARCO, NTNG2,
B4GALT3, IFNGR2, BLOC1S3, ATP6V0D1, MRPL15, CCL4, PPP1R16A, LMAN2, HGS, SPAG9, NCF2, GDAP1L1, FBXO7, DNAJC10, LIMD2, TMEM167B, SACK1G, PARP8, ACO2, SLC25A38, TRPV2, BCL3, CLVS1, NSUN4, EIF2B2,
EML2, CREB5, PRNP, KLHL24, KBTBD2, TPRG1L, RRAGD, EIF4G1, RORA, PDS5A, PRKAR1A, HINT1, NAV3, TXNIP, SCAND1, KCMF1, GNG5, RANGRF, GNL1, SYT14, LPIN2, RPS19BP1, SEC24A, MSANTD3, NPC2,
HMBOX1, P2RX4, LETMD1, ATG12, PYCR2, PABPC3, SUPV3L1, SH3TC1, DRC2, CD55, GTPBP1, CPEB2, RAB3IL1, ARL8B, GALK2, PSEN1, HADHB, KLF3, RMND1, ALG2, MFN2, AIG1, ALOX12B, MAP3K11, DCP1A,
MOCOS, RAB13, TMX2, C20orf144, NKAP, PLA2G4C, DAND5, XPO5, BOLA1, BOD1, TNFRSF9, STT3B, DLGAP4, SLC38A7, ANOS1, MTHFD2, HIVEP1, NFE2L2, ANKRD49, PPP1R35, ABTB1, WHR1, CFAP36, WASL, SF3B2,
SAP18, DUSP3, DAD1, SPSB1, LAMTOR3, AGPAT5, TMEM150A, CSNK2A2, FBRS, NDUFC2-KCTD14, RAB24, DHRS3, CPNE8, RWDD2A, RHBDD3, CKS1B, TBL2, PLEKHM2, LMO4, EMC6, UBALD1, COA6, FAM241B, SPRED3, GTF3C3,
ATP6V1G1, AFF4, RPP38, EDEM1, FUT1, COASY, FOXK2, POLR3C, TIFA, GLTP, B3GALT6, TAPBP, APP, MANBAL, LYPLAL1, GOLGA7B, ZNF358, PTGES3L-AARSD1, CORIN, TP53, GTF2B, TCF20, MRPS18B, SEZ6L2, UBE2B,
LARP1, RIN3, CLIP4, TAF10, CCNH, AXIN1, SERPINA6, HYPK, PPFIBP1, RTN4, SLC17A5, HHATL, TFG, ENDOV, LPIN1, SRGN, TNFRSF1A, CCSER2, ASNS, HECTD1, ATP6V1E1, RNASE4, MAP2K1, LSM11, BRD4,
GOSR2, CRELD2, PAPPA, WWC1, IFT27, CHMP1A, ZNF787, RPL23A, HAGH, TJAP1, PISD, CCDC107, NFXL1, RPS27A, RER1, CLCN5, ITPRIP, TMEM127, TIMMDC1, PHB2, SEC24D, RAB10, GRPEL2, NPIPB7, LRRC41,
RNF31, SH3PXD2B, ERGIC3, ERN1, TOMM20, COPG1, SNRNP27, GGA1, NPC1, ADRM1, LTBR, TRIM16, AKT1S1, GPR137B, TMTC1, RIOK3, SARAF, SAR1A, BEGAIN, HEY1, SEC31A, ANKHD1-EIF4EBP3, LSM3, CGRRF1, C1orf56,
PSMC2, IFT20, MT1X, SLC39A14, METTL23, RALGAPB, YAF2, UBE2Z, MED8, CTSA, AGO2, VAMP4, CSTB, FRG1, VMA12, GNPDA1

Decreased expression (1166):
KRT81, POLR2L, ID1, TPM1, JPT1, HSPB1, TUBB4B, POTEF, VPS72, CRYAB, CENPM, REXO2, TMSB4X, TAGLN, THY1, CLPTM1L, TUBB, RRM2, AP1M2, CPA4, TK1, TFDP1, CAVIN1, S100A2, KRT17,
PMEPA1, ATOX1, TNNI3, ACTG1, TGM2, KRT80, STMN1, EDN2, FSCN1, MYL9, TUBA1B, GSTM4, MCM3, PDLIM1, NF2, MARCKSL1, MRPL14, MYL6, NDUFAF8, PRDX1, NAA38, ID3, PDZD2, DHRS2, DTYMK,
FHOD1, CENPX, GPX1, NTHL1, LOXL4, ROGDI, GINS2, AP2M1, TUBA3C, CCDC85B, TXNRD2, COX8A, HNRNPD, SPARC, LSM7, SNRNP25, LMNA, PDXK, CCND1, COL1A1, CCN2, NES, NXN, PAFAH1B3, MAGED1,
PDLIM2, GSN, OLFML3, PHPT1, HAPLN1, CALM2, BIRC5, CXCL14, CSDC2, CCT7, SAC3D1, NME4, TCF19, LOXL1, CLU, E2F1, CBX2, MYBL2, LAMTOR4, C5orf46, TUBG1, C1QTNF2, POLR2E, RBP1, COTL1,
TGFBI, MCM6, CRABP2, GALK1, BOP1, C1orf198, HCFC1R1, PCLO, SPTAN1, SERPINE1, HYAL2, CNN3, SLC25A10, LMCD1, HNRNPAB, SDC1, LOC112694756, HNRNPA2B1, MXD3, CKB, ATP5MC1, SLC22A17, TUBB2B, GAMT, GPC1,
CNPY4, MYEOV, EPHB3, MCM5, TRAPPC1, EEF1A2, DCXR, SYNGR1, TMEM37, SYNPO, ANAPC15, PCLAF, PAQR4, SIVA1, DYNLL1, OAZ1, TRIP6, IGFBP5, DBNL, SSC4D, PTK7, MMP24, HSPA8, CLDN4, RASSF7,
FXYD6-FXYD2, NUDT16L1, CNN2, PFDN1, ASL, NME3, CDCA3, POLA2, ANAPC11, GAS6, CISD3, CAPNS1, IDH2, CCND3, SH3D19, SUMO2, RAB15, LRRC20, MFAP2, PTMA, TMEM160, MRPL30, PGK1, UQCC3, KRT8,
RNASEH2C, F2R, SCARA3, HDGF, ACOT7, FOXS1, MPRIP, TAGLN2, TEDC2, CAV1, HES6, DCTPP1, XRCC6, DNMT1, PDLIM7, SPATA33, PLCXD1, NDUFB10, TBCB, RRP36, MCM7, NEK6, NCAPH2, MRPS34, PKMYT1,
TMEM109, FSTL3, POLR3K, DPYSL3, NDN, TNNT2, CARHSP1, CCDC80, BMP4, FDXR, S100A4, PRPF19, TINAGL1, FOXO6, FSTL1, ANXA8L1, NAT14, ECHS1, KIF20A, LAYN, BCAR1, KCNJ3, IFFO2, HIRIP3, EHD2,
ANXA2, CCDC28B, GSDMD, FUS, CNFN, WNT11, UCP2, MRPL12, PLEKHG3, SLC25A1, CYB5A, TUFT1, CCNE1, CALM3, MYL2, MINDY4, PSRC1, UBE2C, ITGAE, CAMK1, CRIP2, KRTAP2-3, LGALS1, SMARCB1, LRIG1,
LDHA, SNRNP70, PACSIN3, PCSK7, COL16A1, ENO1, NREP, TUBA4A, CALM1, CARD10, PCBP4, TMEM106C, APLP1, KCNN4, TBCD, PPP1CA, TSPAN4, ENC1, GAS2L1, TSPO, QPRT, TIMM13, LAMA5, RARRES2, TYMS,
CCDC9B, KRT75, ARHGEF40, HEXIM1, CD320, CSE1L, TMEM9, NPPC, CNN1, POLR2F, ABLIM1, ZDHHC12, FLNA, MDK, TPM2, PIKFYVE, METRN, ROMO1, TOP2A, ANXA10, DEF8, FOXP1, DIPK1B, TIMM8B, CADM4,
SNRPB, TMSB15B, TRIM28, TUBA1A, TMEM98, MVP, PTRHD1, ALDH1B1, PPP1R13L, LAGE3, DPP3, TACC3, SEMA7A, RBM3, JPT2, SLC29A1, CD151, PHLDB1, KANK2, DNAJC5, LRPAP1, LFNG, TUBB4A, RBM14-RBM4, TIMP3,
FGF1, CLIC3, DGCR6L, SNRPN, LYPD1, PPP3CA, MTHFD1, FTSJ3, SLC33A2, MTCH1, MYH9, TCEAL2, PRDX2, MKI67, ANXA11, HAPLN3, COPS9, DGCR8, PPP2R1A, MEX3A, KREMEN2, KHK, LRRN1, GLIPR2, MISP,
PMF1-BGLAP, HDGFL2, ZBED11, MCAM, HR, NEDD8, SDC3, MED24, MTG1, C19orf33, MMACHC, TENT5B, ZWINT, FANCA, NMT2, LASP1, SEMA3B, SCRN2, CDKN3, PARD6G, LPCAT4, FES, MRPS7, RAB7B, ACKR3,
PXMP2, TNNT1, RBMS2, TPI1, PARK7, USP5, GLI2, UBL4A, SLC12A7, STK25, DYNLL2, PSMD3, PTGES2, S100A10, SNRPA, SGCB, EVL, SSNA1, TUBB2A, SPTB, MICOS10, ANAPC5, NOP56, ANXA6, NIPSNAP1,
METRNL, SEPHS1, PRPF8, L1CAM, MN1, CREB3L1, PRPF31, NDUFA2, NR2F6, NDUFB7, UBTF, MAPK12, RAB26, NDUFA9, SRSF2, BEX3, CYTL1, FKBP4, NDUFA11, YWHAQ, CA12, ARHGEF39, YWHAH, URGCP-MRPS24, PGAM4,
CGB8, SDC2, PSMC3, C1QL1, SPACA6, ANKRD52, PTCD1, MAB21L4, CDCA2, ANP32E, AP2S1, CCDC85C, TLN1, SMIM29, STX10, METTL26, APOLD1, CYTH3, BCL7C, ADORA1, HMCES, SMAD6, FIBCD1, LAPTM4B, SFPQ,
ASIC1, NTMT1, FRMD6, CENPF, CCDC167, ATP5MC3, AK1, WDR18, LIMS2, CTSH, DNAJB2, SAMD11, DDB2, ELAVL1, PLIN3, SPPL2A, STEAP3, AP1S1, SKA2, ARL2, PLAT, ACTN4, NUDT15, TRIM58, B4GAT1,
ZNF404, ATP5MF, HRCT1, FHL2, SERPINH1, OBSL1, RRP7A, COMMD4, DNAJC8, B3GAT3, DNAJC9, FBXO44, FSD1, NPPB, RAD9A, TPST2, PRMT2IP, ERG28, DNAJA1, NDUFB2, RBFA, CCDC102A, EIF4E2, HACD3, ASMTL,
PTOV1, MRPL41, PNKD, PSORS1C1, CTDSPL, P3H4, IRS1, NEFL, AXL, EZR, S100A9, ZCCHC24, MRPS11, CDT1, RUVBL1, FBXO2, ADGRB2, PPM1F, LSM4, C1orf53, ICMT, SALL2, CDCA4, AURKB, ARHGEF25,
POLD1, MRPL23, PLCE1, MAP7D1, NT5C3B, VOPP1, POLR2J, EHD4, RHOBTB3, EPS8L2, EIF4A3, MBLAC1, MICALL2, NDUFS7, HAGHL, PXMP4, DDAH2, BRAT1, NOTCH3, SLC26A6, ARL4C, SEPTIN6, PLCB3, ERI3, ZNF511,
PALLD, PDK2, NME1, GSTK1, EEPD1, SMARCA4, TARBP2, HSPBP1, NUDT8, RTL8C, MOB3B, ESYT1, XPO1, PROSER2, TRAP1, ATP5IF1, DCTN3, PBK, SPAG5, EIF5AL1, RUNX1, HMX2, ABHD14A, CBX1, PKM,
MCM4, HSD17B10, LINC02762, PLK2, OGG1, NAXE, SERTAD4, BCKDK, ARSI, KDM1A, PCYT2, DAAM2, THOC6, SAFB, NIN, SZRD1, CD81, TPGS2, PNKP, PALM, PIMREG, MIEN1, BRI3BP, THEM6, DMAC2,
WDR76, NAP1L4, UQCR10, CDKN2C, GLS2, FN3KRP, POLR1A, MXRA8, CMTM3, C6orf15, WNT6, TUB, GPS1, NRM, RARA, JMJD8, PAPSS1, SFXN3, CDKN2D, IFITM2, STRA6, TNS3, SLC29A4, DBN1, NBEAL2,
TWF2, SMTN, TTF2, HRAS, HDAC7, CALD1, MAGED4B, SYDE1, PGP, SRSF7, AURKA, ADAMTS12, PDE4A, MECR, ALDH7A1, CHST14, FOLR2, CTSC, NDRG3, TGM1, KIF18B, PPP4C, MAGED2, IGFBP6, RAB8A,
SPC24, ARF5, FIS1, TTYH1, PCOLCE, SLC2A1, ZNF580, NRGN, HSD17B4, CCM2, MIEF2, TIPE1, SH3BP5, MGAT5B, NONO, POMT1, MAPK9, POLE, RAB34, LDLRAD4, IGSF9, AHNAK, EPB41L3, CGB3, ITGA7,
TGFB2, WNT5B, PCBD1, SELENOO, TTLL12, MTLN, ECH1, CXXC5, GALNT17, KRT14, MFAP1, TUBB6, RASA4B, MYH10, PDGFC, EZHIP, CBX5, CCDC134, ELFN2, AKR7A2, ANP32A, EIF3B, KPTN, CDK5, BIK,
DYSF, ASRGL1, TNS1, GPC4, ANLN, TRNP1, NHP2, TLE5, INPP5J, EPB41L1, SEPTIN8, UQCC2, DCBLD1, PSMB5, NDUFS2, CTPS1, POMGNT2, MELK, ERBB2, GDF11, ASAH1, AMIGO2, PLAC9, GADD45B, SUN2,
OSBPL10, LMNB1, SVIP, POP5, ACAP1, CTXN1, LIMCH1, SELENOW, SERBP1, RBM12, TMEM256, HMGB2, RAN, UBA1, NECAB3, THOP1, C22orf39, PHF19, B4GALNT4, C1QTNF6, SNRPC, GALNT2, WDR3, IMPA2, KLHL25,
TIMP2, BIRC7, VDAC3, UBAC1, SNAPC1, SNRPA1, MOV10, SYTL3, TIAM2, SHMT1, SMAD3, MEA1, CCDC137, CENPB, ACTR5, MAP4K2, SLC27A5, PARP2, MTA3, RAB11FIP1, CAMK2G, RTCB, POP7, NEURL1B, HAUS8,
RANGAP1, CDIP1, CHTF18, CDK6, DCPS, SLC29A2, MED16, FRMD5, PPP1CC, DHCR7, VAMP1, EIF6, GPNMB, PIF1, MCC, NCKIPSD, ALDH3B1, MRPL57, FUOM, TMSB10, PLCD1, DKK3, CCDC74B, AMPH, S100A3,
NANOS3, CCDC24, FEN1, TP53I11, VASN, SDHAF2, BMP1, RPS14, TMEM238, UNC13D, HMOX2, CYBC1, FBXL15, DPYSL5, PPDPF, YWHAE, VKORC1, SEPTIN3, ZNHIT1, DECR2, PARP1, SOAT2, SNX5, WWC3, NECTIN2,
MBOAT2, AKIP1, SLC66A2, KEAP1, MVK, SMG9, DENR, ARL3, ATRIP, KRT18, PCIF1, LMNB2, PLPP4, MANEAL, DNMBP, TP73, PIANP, TIMCC, POLE4, TMEM14A, SCO2, RIPOR2, NDUFA7, MLF2, SERTAD1,
RASGRP2, DLGAP5, TREX1, LUC7L, ALDH3A2, ATP6V0E2, SNX21, LCTL, SNRPG, GP6, CDA, PPM1G, TCF7L1, DAG1, PRXL2B, FKBP1B, SLC25A4, SRSF9, ARRB1, MSI2, AJUBA, PAXX, NGEF, NOLC1, PARVG,
ADD1, ANKRD9, GPX3, TRMT2A, EXOC3, RNPEP, ESPL1, HNRNPA3, CLSTN1, PTPRA, PDGFRB, UACA, HMGB3, ARF3, MDFI, CLSTN3, ADI1, KNOP1, BUB1B, BCS1L, EPHB6, TMEM45A, PRAG1, DNM1, RCOR3,
MPP2, NYNRIN, REEP2, CENPV, PAOX, ERCC2, AP2A1, TMEM25, CMBL, IDH3B, PLXND1, CDCA5, SAPCD2, ZSCAN2, TNIP2, MRPL4, GNPTAB, COPS6, HGH1, YPEL1, LCK, NUDT18, ARL4D, DUSP28, CCDC88B,
HBEGF, ARPC4-TTLL3, FAM162A, CCS, SPC25, TMEM97, GNAI2, RNF138, MICA, ALOX5, TPM4, ENHO, XRCC3, RPS6KA1, SF3B3, PXDN, BOK, LRRC14, UGP2, PLEKHJ1, MRGBP, LACTB, RAB6B, TCP11L1, PPIE,
GRWD1, PLEKHG2, ILDR2, CPNE2, PRMT2, HNRNPM, WNT10A, RAB11FIP4, PGF, JADE2, PMPCA, EHBP1L1, SELENOH, HDHD5, ELAC2, NFIB, LDLRAP1, TBC1D2, DISP2, DERA, HSPE1, EXT1, TTC38, CST3, MIMS2,
ARMC6, PFKM, PGRMC2, FAAP20, KYAT1, ATP5F1A, MSRB1, HOXC11, PLOD1, GINS1, TAX1BP3, GPR162, ADA, USP39, ZNF185, EDIL3, ARLN, COA3, ADAM19, JUP, SPANXB1, IRF3, SOX9, ANO2, SUV39H1,
SEPTIN5, ZNF749, CDCA8, SLBP, LTBP3, APBB1, ERGIC1, INTS1, ZNF618, ACOT2, TUFM, PLXNB2, PLEKHG4B, COX7A2, CLSPN, RECQL4, TMEM177, MUC1, PODNL1, MCRS1, BMS1, ACAA1, NUBP2, TOMM22, DTX2,
MAST3, KCNMB4, KIF22, CS, SH3BGRL, RABEP2, EMID1, FAM20C, MED25, KIF23, EPHA2, SLC25A15, RNASE12, RIMS3, COG4, FJX1, PLAC8, ARPIN-AP3S2, CDC45, NACC2, GRHPR, BRICD5, COL18A1, SMAD7, TESC,
IPO4, MMP23B, TIMM10, IGF1R, IMPDH1, NISCH, PTP4A3, DHRS4, SRP14, P3H3, RMND5B, BCAT2, RPS10-NUDT3, RAP2B, UNC45A, NOX4, CCNQ, PKP2, SEPTIN11, JMJD7-PLA2G4B, PLK1, NOL4L, GTPBP3, SAFB2, RASSF4,
C1orf122, RPS28, PGRMC1, CROT, HNRNPDL, MRPL16, PDPN, RHOBTB1, DNPH1, EIF2B5, ISG15, CLMB, CPA5, MRPL33, PACSIN2, CASP6, ZBTB45, EDARADD, STUB1, EFEMP1, CERCAM, POFUT1, CDCA7, SOX18, PRC1,
LOC102724023, RANBP3, RFC2, GRK3, NDUFS5, SORD, LUC7L3, POLD2, ARHGEF26, TMPO, KAZN, ASB6, DENND10, PPP6R2, EFEMP2, EED, LHPP, IGFBPL1, DDX19A, SEMA3F, SSBP3, CHCHD6, ADGRG1, SCHIP1, AK5,
PRAME, FPGS, SVBP, CCDC34, RANBP1, RGS19, SPEG, EBPL, EPHB2, FZD2, PMM1, KCNH3, TMPRSS5, MAP3K14, TMEM223, DMAP1, ASXL1, TMCC2, TAF11, MFAP3L, ASF1B, PVALB, FANCD2, YEATS2, VAMP2,
CCBE1, SGCA, PITX1, OVOL2, TSPAN17, CGNL1, RAET1G, ANKRD34A, BLOC1S1, NPLOC4, SAMHD1, SLC2A4RG, HENMT1, SOX12, ENDOD1, SIPA1
